Organism: Homo sapiens
Source: Enrichr library Old CMAP
Set type: genes differentially expressed after treatment with a drug or compound
Resource: http://www.broadinstitute.org/cmap/

Up-regulated or higher (100):
- RABEP1 (rabaptin, RAB GTPase binding effector protein 1)
- MEAK7 (MTOR associated protein MEAK7)
- EREG (epiregulin)
- CTNS (cystinosin, lysosomal cystine transporter)
- NPAS3 (neuronal PAS domain protein 3)
- MLLT10 (MLLT10 histone lysine methyltransferase DOT1L cofactor)
- RASA3 (RAS p21 protein activator 3)
- BAIAP3 (BAI1 associated protein 3)
- KIAA0319L (KIAA0319 like)
- WAS (WASP actin nucleation promoting factor)
- XYLB (xylulokinase)
- BBC3 (BCL2 binding component 3)
- LTBP4 (latent transforming growth factor beta binding protein 4)
- ZFP36L2 (ZFP36 like 2 zinc finger CCCH-type)
- SPAG8 (sperm associated antigen 8)
- TMPRSS11D (transmembrane serine protease 11D)
- NRP2 (neuropilin 2)
- MYL10 (myosin light chain 10)
- HYAL1 (hyaluronidase 1)
- GNAQ (G protein subunit alpha q)
- DNMT3A (DNA methyltransferase 3 alpha)
- FLT1 (fms related receptor tyrosine kinase 1)
- BTF3P11 (basic transcription factor 3 pseudogene 11)
- CA5B (carbonic anhydrase 5B)
- MST1L (macrophage stimulating 1 like (pseudogene))
- ANGPTL2 (angiopoietin like 2)
- MFAP3L (microfibril associated protein 3 like)
- PLA2G6 (phospholipase A2 group VI)
- AAGAB (alpha and gamma adaptin binding protein)
- HAP1 (huntingtin associated protein 1)
- LIMK2 (LIM domain kinase 2)
- SLC66A1 (solute carrier family 66 member 1)
- ZNF440 (zinc finger protein 440)
- EFEMP2 (EGF-like fibulin extracellular matrix protein 2)
- ATP10B (ATPase phospholipid transporting 10B (putative))
- PATZ1 (POZ/BTB and AT hook containing zinc finger 1)
- MUC5B (mucin 5B, oligomeric mucus/gel-forming)
- APOL6 (apolipoprotein L6)
- NPC1 (NPC intracellular cholesterol transporter 1)
- RBBP9 (RB binding protein 9, serine hydrolase)
- LOC100294391
- USP22 (ubiquitin specific peptidase 22)
- GOLGA6A (golgin A6 family member A)
- MPO (myeloperoxidase)
- FANCA (FA complementation group A)
- TET3 (tet methylcytosine dioxygenase 3)
- RASL11B (RAS like family 11 member B)
- ATP9B (ATPase phospholipid transporting 9B)
- SPHK2 (sphingosine kinase 2)
- GPR17 (G protein-coupled receptor 17)
- WIPI2 (WD repeat domain, phosphoinositide interacting 2)
- FLRT2 (fibronectin leucine rich transmembrane protein 2)
- TRIM46 (tripartite motif containing 46)
- RAB5C (RAB5C, member RAS oncogene family)
- MYL4 (myosin light chain 4)
- NPY6RP (neuropeptide Y receptor Y6, pseudogene)
- PCDH9 (protocadherin 9)
- PLAAT4 (phospholipase A and acyltransferase 4)
- GPR135 (G protein-coupled receptor 135)
- DPY19L1P1 (DPY19L1 pseudogene 1)
- CLBA1 (clathrin binding box of aftiphilin containing 1)
- CCDC121 (coiled-coil domain containing 121)
- NPTX1 (neuronal pentraxin 1)
- URB1 (URB1 ribosome biogenesis factor)
- GNA15 (G protein subunit alpha 15)
- MEF2D (myocyte enhancer factor 2D)
- BTNL3 (butyrophilin like 3)
- RERE (arginine-glutamic acid dipeptide repeats)
- ADCY2 (adenylate cyclase 2)
- PCOTH (prostate and testis expressed opposite C1QTNF9B and MIPEP)
- PARP6 (poly(ADP-ribose) polymerase family member 6)
- PLCB2 (phospholipase C beta 2)
- ZNF287 (zinc finger protein 287)
- CD34 (CD34 molecule)
- PTGDS (prostaglandin D2 synthase)
- DMWD (DM1 locus, WD repeat containing)
- TREM2 (triggering receptor expressed on myeloid cells 2)
- COL3A1 (collagen type III alpha 1 chain)
- TONSL (tonsoku like, DNA repair protein)
- SLC16A5 (solute carrier family 16 member 5)
- CREB3L1 (cAMP responsive element binding protein 3 like 1)
- NRP1 (neuropilin 1)
- DEPP1 (DEPP autophagy regulator 1)
- TADA2A (transcriptional adaptor 2A)
- LINC00115 (long independently transcribed non-coding RNA 115)
- NIPAL2 (NIPA like domain containing 2)
- ARSA (arylsulfatase A)
- DGKG (diacylglycerol kinase gamma)
- ZFAND5 (zinc finger AN1-type containing 5)
- SPARC (secreted protein acidic and cysteine rich)
- TFCP2L1 (transcription factor CP2 like 1)
- LINC01963 (long independently transcribed non-coding RNA 1963)
- COPZ2 (coat protein complex I subunit zeta 2)
- PALM (paralemmin)
- AGPAT4 (1-acylglycerol-3-phosphate O-acyltransferase 4)
- PCDHGA3 (protocadherin gamma subfamily A, 3)
- INKA2 (inka box actin regulator 2)
- DMC1 (DNA meiotic recombinase 1)
- HSP90B1 (heat shock protein 90 beta family member 1)
- RHAG (Rh associated glycoprotein)

Down-regulated or lower (100):
- ABCC2 (ATP binding cassette subfamily C member 2)
- ACSS3 (acyl-CoA synthetase short chain family member 3)
- ARMCX4 (armadillo repeat containing X-linked 4)
- BDKRB1 (bradykinin receptor B1)
- BTF3P12 (basic transcription factor 3 pseudogene 12)
- C1orf21 (chromosome 1 open reading frame 21)
- C1QTNF3 (C1q and TNF related 3)
- CCDC7 (coiled-coil domain containing 7)
- CCNK (cyclin K)
- CCNO (cyclin O)
- CD79B (CD79b molecule)
- CDH19 (cadherin 19)
- CDK3 (cyclin dependent kinase 3)
- CHRNB1 (cholinergic receptor nicotinic beta 1 subunit)
- CLCA1 (chloride channel accessory 1)
- CNPY4 (canopy FGF signaling regulator 4)
- CPLANE1 (ciliogenesis and planar polarity effector complex subunit 1)
- DBNDD1 (dysbindin domain containing 1)
- DEPDC5 (DEP domain containing 5, GATOR1 subcomplex subunit)
- DIO3 (iodothyronine deiodinase 3)
- DNAJC28 (DnaJ heat shock protein family (Hsp40) member C28)
- EEF2KMT (eukaryotic elongation factor 2 lysine methyltransferase)
- ELAVL3 (ELAV like RNA binding protein 3)
- ENTPD5 (ectonucleoside triphosphate diphosphohydrolase 5)
- ERCC4 (ERCC excision repair 4, endonuclease catalytic subunit)
- ERN2 (endoplasmic reticulum to nucleus signaling 2)
- EXO5 (exonuclease 5)
- FAAP100 (FA core complex associated protein 100)
- FKBP1B (FKBP prolyl isomerase 1B)
- FOXRED2 (FAD dependent oxidoreductase domain containing 2)
- GAN (gigaxonin)
- GCNT1 (glucosaminyl (N-acetyl) transferase 1)
- GMIP (GEM interacting protein)
- GPT (glutamic--pyruvic transaminase)
- H2AC14 (H2A clustered histone 14)
- H2BC14 (H2B clustered histone 14)
- H3C3 (H3 clustered histone 3)
- H3C8 (H3 clustered histone 8)
- HOXA2 (homeobox A2)
- HOXB2 (homeobox B2)
- HOXC11 (homeobox C11)
- HPN (hepsin)
- ICAM4 (intercellular adhesion molecule 4 (Landsteiner-Wiener blood group))
- IL2 (interleukin 2)
- INE1 (inactivation escape 1)
- IRF2BP1 (interferon regulatory factor 2 binding protein 1)
- KLF3 (KLF transcription factor 3)
- KLHL29 (kelch like family member 29)
- KRT9 (keratin 9)
- LAX1 (lymphocyte transmembrane adaptor 1)
- LMTK1 (lemur tail kinase 1)
- LOC100287025
- LOC100289563
- LOC729991
- MAP3K7CL (MAP3K7 C-terminal like)
- MLC1 (modulator of VRAC current 1)
- MNX1 (motor neuron and pancreas homeobox 1)
- NPHP1 (nephrocystin 1)
- NPM3 (nucleophosmin/nucleoplasmin 3)
- ONECUT2 (one cut homeobox 2)
- PACS1 (phosphofurin acidic cluster sorting protein 1)
- PAQR5 (progestin and adipoQ receptor family member 5)
- PARD6A (par-6 family cell polarity regulator alpha)
- PARP3 (poly(ADP-ribose) polymerase family member 3)
- PHEX (phosphate regulating endopeptidase X-linked)
- PLD3 (phospholipase D family member 3)
- PODXL2 (podocalyxin like 2)
- POLL (DNA polymerase lambda)
- PPIP5K1 (diphosphoinositol pentakisphosphate kinase 1)
- PRELID3A (PRELI domain containing 3A)
- PRR4 (proline rich 4)
- RHBDD3 (rhomboid domain containing 3)
- RNF126P1 (ring finger protein 126 pseudogene 1)
- RPL10L (ribosomal protein L10 like)
- RPL13P5 (ribosomal protein L13 pseudogene 5)
- RUSC2 (RUN and SH3 domain containing 2)
- SCG2 (secretogranin II)
- SCIN (scinderin)
- SHPK (sedoheptulokinase)
- SIRAL2 (SIR2 antiphage like 2)
- SIX3 (SIX homeobox 3)
- SLC3A1 (solute carrier family 3 member 1)
- SLC68A1 (solute carrier family 68 member 1)
- ST6GALNAC2 (ST6 N-acetylgalactosaminide alpha-2,6-sialyltransferase 2)
- STARD5 (StAR related lipid transfer domain containing 5)
- SULT1B1 (sulfotransferase family 1B member 1)
- TBKBP1 (TBK1 binding protein 1)
- TESPA1 (thymocyte expressed, positive selection associated 1)
- THRB (thyroid hormone receptor beta)
- TIMP4 (TIMP metallopeptidase inhibitor 4)
- TMEM74B (transmembrane protein 74B)
- TNFRSF8 (TNF receptor superfamily member 8)
- TRAC (T cell receptor alpha constant)
- VLDLR (very low density lipoprotein receptor)
- YY2 (YY2 transcription factor)
- ZNF268 (zinc finger protein 268)
- ZNF276 (zinc finger protein 276)
- ZNF446 (zinc finger protein 446)
- ZNF671 (zinc finger protein 671)
- ZNF862 (zinc finger protein 862)

Gene set: isosorbide-3720
